# CRCGN016_MCF10A.WT.HP_24H:K24

Organism: Homo sapiens
Source: Harmonizome dataset Carcinogenome Chemical Perturbation Carcinogenicity Signatures
Set type: small molecule perturbation
Association: gene-small molecule perturbation associations by differential expression of gene following small molecule perturbation
Measurement: gene expression by L1000 assay

furosemide 10.86 um perturbation at 24 h in MCF10A.WT.HP (Carcinogenome)

Increased expression (8):
- AGL (amylo-alpha-1,6-glucosidase and 4-alpha-glucanotransferase)
- SNAP25 (synaptosome associated protein 25)
- HMOX1 (heme oxygenase 1)
- CEBPD (CCAAT enhancer binding protein delta)
- AGR2 (anterior gradient 2, protein disulphide isomerase family member)
- COMP (cartilage oligomeric matrix protein)
- NR3C1 (nuclear receptor subfamily 3 group C member 1)
- SATB1 (SATB homeobox 1)

Decreased expression (5):
THAP11 PPP2R3C RNF167 RXYLT1 TIMM17B
